Set: Cilostazol_NCI-H2347
Species: Homo sapiens
Database: Harmonizome dataset Tahoe Therapeutics Tahoe 100M Perturbation Atlas
Description: Cilostazol perturbation in NCI-H2347 cell line (Tahoe Therapeutics)
Set type: drug perturbation
Association: gene-drug perturbation associations by differential expression of gene following drug perturbation
Measurement: gene expression by RNA-seq

Increased expression (100):
VEGFA, TMSB10, RPS3, LAMB3, BHLHE40, CALM2, ACTG1, TMSB4X, RACK1, LAMC2, KRT18, EEF1A1, MYH9, RPL23, KRT7, HSPA8, CSTB, RPS19, HSP90AA1, CLDN4, RPS21, GPX4, CALR, EEF2, SOX4,
RPL18, PRRC2C, NACA, RPL37A, SET, ITGA2, G0S2, TM4SF1, RPS12, HNRNPH1, PLEC, MT2A, KRT8, LMNA, EIF4H, RPS10, RPL12, CCND1, RPS17, CAPN2, OAZ1, BASP1, ANXA1, RPL36, EPCAM,
RPL9, RPL30, DDIT4, CST3, PTPRF, RPS29, TPI1, LY6E, RPL26, ARRDC3, MYL6, EIF3A, MAP1B, TMED9, PTMA, CALM3, MDK, LPP, RPS18, GOLM1, HLA-B, RBM25, SEMA3B, RPL32, RPL34,
MKI67, CTSB, FN1, FLNA, TUBB4B, AHDC1, AHNAK2, CLIC1, PSME2, ISG15, MSN, PLAU, TMA7, SFTPA2, IFI27, CTTN, COL6A1, RPL8, TPM3, DRAP1, RPLP2, TMEM14C, HDGF, LDHA, TMED2

Decreased expression (100):
HSP90B1, GAPDH, HSPA5, TSC22D2, NDRG1, FNDC3B, PABPC1, CTNNB1, RBPJ, ERO1A, FXR1, ASPH, CANX, KMT2E, POTEF, ZFAND3, NPEPPS, ARID4B, TBL1XR1, PTK2, USP3, RYBP, FAM13A, SPAG9, AHNAK,
PLOD2, MAP4K5, UBA6, RNF145, RPL35A, CCNL1, RAB1A, MARCHF6, ZNF292, GPRC5A, PCBP2, SETD5, RBM39, ZSWIM6, DYRK1A, ASH1L, PDIA3, SLC2A3, EPS8, ABTB2, SSBP2, RHEB, ERRFI1, RPS25, DSCAM,
SMURF2, VDAC1, TXNRD1, IFRD1, ELL2, SLMAP, ERBIN, RIOK3, RICTOR, RLF, WASF2, FBXO11, KDM5B, ZNF207, LRBA, MKLN1, HSPA9, ATP1B1, CD109, ATP11B, PARP14, ANXA2, MAP4K4, CTNNA1, MEF2A,
QKI, RTN4, GARS1, FHIP1A, FUT8, SMCHD1, TMEM123, S100A10, TOP1, YWHAZ, PGK1, NFAT5, MCL1, TRA2A, JMJD1C, HP1BP3, RHOA, RTN3, AFF4, PPP1R13B, CD2AP, FHIT, DHX15, NFKB1, CD55
